L-Thyroxine (sodium salt pentahydrate)_NCI-H23
Homo sapiens, Harmonizome dataset Tahoe Therapeutics Tahoe 100M Perturbation Atlas

L-Thyroxine (sodium salt pentahydrate) perturbation in NCI-H23 cell line (Tahoe Therapeutics)

Set type: drug perturbation
Association: gene-drug perturbation associations by differential expression of gene following drug perturbation
Measurement: gene expression by RNA-seq

Increased expression (100):
- AKAP12 (A-kinase anchoring protein 12)
- ERRFI1 (ERBB receptor feedback inhibitor 1)
- YBX3 (Y-box binding protein 3)
- TPM3 (tropomyosin 3)
- SLC2A3 (solute carrier family 2 member 3)
- DOCK5 (dedicator of cytokinesis 5)
- ITPR2 (inositol 1,4,5-trisphosphate receptor type 2)
- ITGA2 (integrin subunit alpha 2)
- ITGB1 (integrin subunit beta 1)
- KPNA4 (karyopherin subunit alpha 4)
- CCNL1 (cyclin L1)
- CTTNBP2NL (CTTNBP2 N-terminal like)
- FMNL2 (formin like 2)
- CDK17 (cyclin dependent kinase 17)
- RUSC2 (RUN and SH3 domain containing 2)
- ANKRD36 (ankyrin repeat domain 36)
- TANC2 (tetratricopeptide repeat, ankyrin repeat and coiled-coil containing 2)
- CSNK1A1 (casein kinase 1 alpha 1)
- CDCP1 (CUB domain containing protein 1)
- PDE10A (phosphodiesterase 10A)
- KTN1 (kinectin 1)
- STC1 (stanniocalcin 1)
- EML4 (EMAP like 4)
- ACTR3 (actin related protein 3)
- MMP12 (matrix metallopeptidase 12)
- LATS2 (large tumor suppressor kinase 2)
- SLC4A7 (solute carrier family 4 member 7)
- SMURF2 (SMAD specific E3 ubiquitin protein ligase 2)
- BNIP3L (BCL2 interacting protein 3 like)
- TMEM165 (transmembrane protein 165)
- MSN (moesin)
- POTEF (POTE ankyrin domain family member F)
- RPS2 (ribosomal protein S2)
- RNF145 (ring finger protein 145)
- ATP11A (ATPase phospholipid transporting 11A)
- CHD1L (chromodomain helicase DNA binding protein 1 like)
- TFPI (tissue factor pathway inhibitor)
- SYNE2 (spectrin repeat containing nuclear envelope protein 2)
- TM4SF1 (transmembrane 4 L six family member 1)
- HIVEP2 (HIVEP zinc finger 2)
- TBK1 (TANK binding kinase 1)
- PHLDB2 (pleckstrin homology like domain family B member 2)
- KLF7 (KLF transcription factor 7)
- ATP13A3 (ATPase 13A3)
- ZFC3H1 (zinc finger C3H1-type containing)
- MDGA2 (MAM domain containing glycosylphosphatidylinositol anchor 2)
- ANO6 (anoctamin 6)
- GBE1 (1,4-alpha-glucan branching enzyme 1)
- VMP1 (vacuole membrane protein 1)
- PHC2 (polyhomeotic homolog 2)
- SET (SET nuclear proto-oncogene)
- OSMR (oncostatin M receptor)
- RAP1B (RAP1B, member of RAS oncogene family)
- MCTP1 (multiple C2 and transmembrane domain containing 1)
- MARCHF4 (membrane associated ring-CH-type finger 4)
- SEMA3C (semaphorin 3C)
- NKTR (natural killer cell triggering receptor)
- PCBP2 (poly(rC) binding protein 2)
- USP47 (ubiquitin specific peptidase 47)
- AFF3 (ALF transcription elongation factor 3)
- ELL2 (elongation factor for RNA polymerase II 2)
- PDE4D (phosphodiesterase 4D)
- SNX9 (sorting nexin 9)
- DPYSL2 (dihydropyrimidinase like 2)
- AKAP9 (A-kinase anchoring protein 9)
- CHIC2 (cysteine rich hydrophobic domain 2)
- PRPF40A (pre-mRNA processing factor 40A)
- CAPRIN2 (caprin family member 2)
- KMT2D (lysine methyltransferase 2D)
- CTTN (cortactin)
- KMT2E (lysine methyltransferase 2E (inactive))
- VEZT (vezatin, adherens junctions transmembrane protein)
- CALD1 (caldesmon 1)
- RPL3 (ribosomal protein L3)
- HSP90AB1 (heat shock protein 90 alpha family class B member 1)
- ITGB5 (integrin subunit beta 5)
- PNN (pinin, desmosome associated protein)
- TMEM41B (transmembrane protein 41B)
- ANP32E (acidic nuclear phosphoprotein 32 family member E)
- BIRC2 (baculoviral IAP repeat containing 2)
- MT2A (metallothionein 2A)
- PHLDA1 (pleckstrin homology like domain family A member 1)
- CDYL (chromodomain Y like)
- ESYT2 (extended synaptotagmin 2)
- SRRM1 (serine and arginine repetitive matrix 1)
- RTN4 (reticulon 4)
- VPS54 (VPS54 subunit of GARP complex)
- DENR (density regulated re-initiation and release factor)
- LUZP1 (leucine zipper protein 1)
- TLN1 (talin 1)
- PDE4B (phosphodiesterase 4B)
- SNX14 (sorting nexin 14)
- DNMBP (dynamin binding protein)
- KDM7A (lysine demethylase 7A)
- NR4A3 (nuclear receptor subfamily 4 group A member 3)
- TCIM (transcriptional and immune response regulator)
- FERMT2 (FERM domain containing kindlin 2)
- CHD1 (chromodomain helicase DNA binding protein 1)
- BLTP1 (bridge-like lipid transfer protein family member 1)
- PLAUR (plasminogen activator, urokinase receptor)

Decreased expression (100):
GAPDH, HSPA5, VIM, TFPI2, TMSB10, RPL35A, PTMA, RPL23, AHNAK, HSP90B1, RPLP0, RPLP1, EIF1, RPS21, TPT1, GNAS, RPL12, RPL26, RPL37, H1-0, CSDE1, MYL12A, RPL19, RPL34, RPS8,
MKI67, POLR2A, RPL31, RPL32, TAS2R14, MYL12B, RPS29, DNAJA1, KDM4B, RPS4X, HNRNPA2B1, RPS15, FUS, RPL37A, YWHAE, ERC1, CANX, YWHAB, RPS27A, RPS27, INTS6, RPL5, RPS24, ACTG1, LRRC23,
FTL, PPP6R3, SRP72, RACK1, ARL6IP1, RPL36, CAVIN1, RPS25, RPS19, GNB1, RPS16, ASH1L, RNF213, RSL1D1, UBB, PARP14, TUBB, RPL4, KPNB1, EEF1A1, ADAR, ZCCHC7, RPL35, NCOA7, TAX1BP1,
YWHAZ, SMC4, ZFAND3, RPL8, CCND1, SMAD3, EIF4A1, ZNF609, GOLGB1, DDX5, UBC, PDIA4, HNRNPK, TAOK1, IGF1R, MED13, RPS3, ANXA2, RAD21, WNT2B, NACA, SF3B2, ARF1, CLIP1, HLA-B
